dizocilpine-1386
Homo sapiens, Harmonizome dataset CMAP Signatures of Differentially Expressed Genes for Small Molecules

Set type: small molecule perturbation
Association: gene-small molecule associations by differential expression of gene following small molecule perturbation
Measurement: gene expression by microarray

Increased expression (100):
GAP43, FASTK, PIP5K1A, KLHL18, ACP3, ZSWIM8, NPRL3, BMAL1, FKBP6, PTCRA, CBX6, WDR48, ATG13, WNT10B, LTN1, ABI2, CD79A, RAB11A, BCAT1, BNIP1, STK17B, FCHO1, IL6ST, MAP4, LINC00574,
CD70, TFG, RUNDC3A, NBEAL2, CYP2A7, ERC1, USP2, CTNNBIP1, CIITA, XPNPEP3, IDS, USP48, EVI5, SMAGP, DNAJC16, CD1D, ERG28, WDFY3, PECAM1, CAPN3, GIMAP5, DGCR11, MAFF, ZNF79, EEF1A2,
RGS12, GFOD2, PDCD4, COPS2, TRA, CHN2, PLIN2, PRUNE1, IKZF1, MECR, TRPV2, BAX, FAAH, SLC4A2, IL1R2, SLC23A2, HBP1, SFRP1, GPSM3, THRA, GIT1, ZHX3, OR2F1, PSKH1, SLC2A1,
APH1B, MYL10, MOCS2, SETDB1, SLC6A12, PIP4K2B, SPEF1, YLPM1, ADGRE5, METTL13, PSG3, NTRK3, RAD21, RANBP10, RUNX1T1, PRB1, TCAF1, CDKN1A, H1-2, FBXO42, BMP7, UPF1, PPP1R7, CHI3L2, THRB

Decreased expression (99):
ASB13, USP5, UBE2NL, STN1, COMMD8, NRIP3, CHFR, OXCT1, DECR2, GPN2, ACOT8, PAQR3, TMPRSS6, ANXA2P2, WDR3, NEIL3, ENOPH1, ANKRA2, DENND1B, UPF3B, DCPH1, REPIN1, ACTR6, PELI2, HSD17B4,
RAP1A, PARP6, NCAPG2, RPL23AP32, DYNC1LI1, DCK, TGFBRAP1, MRPL16, MAGOHB, EXOC5, UBE3C, DYRK4, GALNT6, ZW10, CDKN1B, TPX2, HACD2, HERC5, ITGAV, ATP8B1, EXOSC9, DNAJB14, OVGP1, TRIM26, GOLPH3L,
MAVS, PTPN4, CPOX, TSEN34, TFB2M, RBM7, ASAP1, ASAP1-IT1, PABPC3, STK39, ATAD2B, WDR19, RINT1, CUEDC2, TMEM135, TMEM53, GCNT1, SLC16A10, ATF3, DSN1, ACYP2, CCDC91, HDAC9, TPST2, TENT5A,
PEX12, ABHD3, EXOSC10, MS4A6A, RPAP1, CDK5, REV3L, DNAJC24, ABITRAM, ATXN2, MAD2L1, CD302, CYB5R3, CREG1, TAF15, CNDP2, DMTF1, ZNF8, THBS4, TMEM243, CHPT1, PPP1CC, DPY19L4, MPP3
